Organism: Homo sapiens
Source: Harmonizome dataset CMAP Signatures of Differentially Expressed Genes for Small Molecules
Set type: small molecule perturbation
Association: gene-small molecule associations by differential expression of gene following small molecule perturbation
Measurement: gene expression by microarray

Increased expression (100):
TRIB3, DDIT3, ACTG2, PTPRR, SNTG1, ARTN, CDKN1A, FGF5, MON2, ZNF286A, KHSRP, BTRC, FERMT2, DPF1, CXCL8, LAMP1, ATP9B, CEP135, TGFB2, ACAN, NRN1, TBC1D30, HBEGF, RND1, CPS1,
SOCS2, CCN1, MRTFA, GPR19, PPIL2, HSPA6, SERPINE1, CISH, JUND, DNAJB9, HERPUD1, PLEKHG3, CACNA1D, DHX34, RBMS2, RNF6, ZZEF1, LINC00260, ZFPL1, CXCL2, PCYT1A, OXCT2, MEAK7, NLE1, FGFR1,
CHAC1, SMC4, PAWR, INO80D, PTGS2, ADAMTS1, ZNF219, SQLE, INSIG1, SRSF7, PLK3, IL11, PDZD2, EDN1, KRT34, PDLIM5, R3HDM1, SLC30A1, NFATC3, MRPL41, IFNB1, HMOX1, STK24, PELI2, TLX3,
FBXW4P1, CYP4F11, DOCK6, IL7R, AKAP8L, HBE1, PPP1R37, SLC4A7, CTH, NUPR1, ESRRG, GK, PIP5K1A, IL6, HROB, ZNF268, EIF4A1, BIRC3, PTCH2, GRAMD1C, CEP295, FYB1, FAM110B, GLIPR1, RBM4

Decreased expression (97):
ABCA7, APOL6, ARHGEF16, ARHGEF26, ARMCX4, ASPHD1, ATAT1, BAAT, BAHCC1, BCL9, CA9, CASZ1, CCT6B, CDH10, CES3, CGREF1, CORO1A, CUZD1, DRC4, EGR2, EHF, FAM131B, FBXL7, FCGR2A, FMO4,
FUT1, FUZ, GLS2, GUCY1B2, H2AC11, H2AC15, H2BC15, H2BC17, H2BC21, H3C3, H4C4, HAS2, HELZ, HERC6, HOXA1, ITPKA, JCAD, KDM8, KLHL28, LAX1, LOC390998, LOC730101, LY6D, MAN2C1, MAST3,
MCC, MFGE8, MN1, MRM1, MTA2, MXRA8, NACA2, NPFFR1, P2RY6, PACS1, PALMD, PAQR6, PELP1, PGGT1B, PIGQ, PIK3R2, PKD1L1-AS1, PLAC8, PLD2, POTEKP, RNF122, RPAP1, RPGR, RPRM, RTL10,
SCAMP5, SEMA4D, SPRYD7, TAGLN3, TBXAS1, TCTN2, TGFBI, TNFRSF8, TRIM25, TRPC5, TUBA4A, TUBB, TUBB2A, TUBB3, TUBB4B, TUBB6, USP19, VASH1, WDR91, WNT10B, ZNF205, ZNF442

Set: fenbendazole-4542
